Gene set: CMAHP KO mouse GSE16438 sample 1147
Species: Mus musculus
Database: Enrichr library Gene Perturbations from GEO
Study: GSE16438
Set type: genes differentially expressed after knockdown, knockout, mutation or overexpression of the named gene
Resource: http://www.ncbi.nlm.nih.gov/geo/

Up-regulated or higher (324):
Pla2g7, Apoe, Gm8225, Cilp, S100a4, Lyz1, Actg1, Cd44, Cited2, Rpl35, Psenen, Cstb, Akr1a1, Mxra7, Gm10293, Cfl1, Igf2, Clic1, Gstp1, Ppib, Thbd, Rrm2, Dap, Dad1, Tmem176b,
LOC100044627, Rrad, LOC100048552, Csf1r, Map1lc3a, Lyz2, Clec4d, Bgn, Dnmt1, Ifi27l2a, Stab1, Prickle3, Cebpd, Cdipt, Pet100, Ppp1ca, Tuba1a, Hmgn3, Apex1, Ckap4, Myog, Hexa, Krtcap2, Sfxn3, Prg4,
Man1c1, Gm5526, Thbs4, Mest, Tnnt2, Slc25a5, Olfml3, Grn, Eif4e2, Psmd5, Mymx, Litaf, Ms4a6c, Fn1, Serpinb6a, Ccl8, Gpnmb, Rps11, Ccl6, Prr13, Ptger4, Ctsz, Hnrnpa0, Efhd2, Tpm4,
Lmna, Ucp2, Wfdc17, Rpl13a, Gpx1, Rpl34, Bex1, Tubb6, Hacd4, Tgfbi, Lgals1, Pgam1, C1qb, Mgp, Basp1, Cd74, Ola1, C5ar1, Lgmn, Rpl13, Fmod, Clta, Rps8, Pld3, Ankrd1,
Rps26, Uba52, Pgm5, Cct5, Cd68, Cd53, Rpl31-ps12, Pf4, Mt2, Cxcr4, GM20253, Rpl35a, Col6a1, Fos, Rpl10a, Rps16-ps2, Rnf217, Reps1, Ctsh, Sertad4, Rpl23, Ndn, Ugdh, Pak1, Stmn1,
Ctsb, Stbd1, Slc44a2, Rpl21, Anapc5, Pltp, Adamts4, Timp1, Lst1, Ifitm2, Fabp5, Rpl38, Ctsd, Aga, Col6a2, Tbcb, Asah1, Cyba, Fubp3, Flot1, Laptm5, Gltp, Gm6788, Cd81, Tubb2b,
Selenop, Gm10709, Ptges3, Impdh2, Maged2, S100a6, Mt1, Ehd4, C1qc, Mmp2, Pacsin2, Soat1, Tmsb10, Vim, Sh3bgrl3, Pdlim4, Hspb1, Emp3, Rpl18a, Kdelr2, Reep5, Wdfy2, Eno1b, Elob, Anxa5,
Tubb2a, Pttg1ip, Jpt1, Rplp2, Oaz1, Ap2m1, Serping1, Ifitm3, Adgre1, Dclk1, Myl4, Cxcl14, Pdpn, 2310066F23Rik, Nherf1, Fcgr3, Tyrobp, Mrc1, Ctnna1, Fstl1, Anxa4, Ereg, Myh3, H2-Eb1, Cct2,
Prelid1, Mpeg1, Rpl8, Gm7536, Atp6ap2, LOC100503055, Eef1a1, Kif26a, Rps28, Col6a3, Snrpe, Igtp, Tuba1b, Crip1, 1110038B12Rik, Cdkn1a, Npc2, Rplp1, Copz2, LOC100504949, Ctsl, Rpl3, Chrna1, Socs3, Abracl,
Ccl9, Gng10, Postn, Ftl1, Chrnb1, Pcbp1, C77673, Polr2l, Dctn2, Fxyd5, Ifih1, Sf3a2, Ifi30, Myh8, Myl6, Gpx3, Rpl14, Rpl26, Hars1, Col3a1, Mmp12, Anxa2, Psat1, Tubb5, Pgd,
Hexb, Dynll1, Stt3a, Hba-a2, Plin2, Actc1, Casq2, Rps23, P2ry6, Anxa1, Gnai2, Hcfc1r1, Txn1, Arl6ip5, Gdi2, Cacng1, Ms4a6d, S100a11, Sox11, Arl3, Pcolce, H2-Ab1, Tax1bp3, Capn2, Alox5ap,
Col5a1, Atp2a1, Rexo2, Fcer1g, Eif3c, Gal, Ccn1, Arpc3, Ifi205, Mustn1, Htra1, Grina, Pfn1, Ctxn3, Atp6v0c, 1110059G02Rik, Rps21, Il2rg, Pkig, Bag1, Spp1, Col5a2, Serpinh1, Arhgap44, Rpa1,
Mrpl52, Ctss, Irgm2, Psap, Rpl22, Rpl31-ps17, Snx17, Adrm1, Gadd45a, Lgals3, Rpsa, Egr1, Pcna, F13a1, Clec4a2, Cndp2, Rps27a, Tspan13, Rbm14, Zdbf2, Clu, Rnh1, Gm12508, Lilrb4a

Down-regulated or lower (276):
1110002E22Rik, 2310002L09Rik, 2310040G24Rik, 2310065F04Rik, 2700079J08Rik, 5330406M23Rik, A130040M12Rik, Abce1, Ablim1, Abra, Acacb, Acadvl, Acat1, Acot13, Acsl1, Acyp2, Adipoq, Adss1, Agl, Aimp2, Aldh6a1, Alpk3, Amd1, Angptl7, Ankrd2,
Apoo, Aqp1, Asb11, Asb14, Asb2, Asb5, Atcayos, Atp1a2, Atp5f1b, Atp5mc1, Atp5mj, Atp5pb, Atp5pd, Atp5pf, Atp5po, B230337E12Rik, BC094435, Bnip3, Bud31, C330006P03Rik, Ca3, Calm1, Carnmt1, Ccl21a, Ccng1,
Cd24a, Cd79b, Cep20, Ces1d, Cfd, Cidec, Ckm, Ckmt2, Cldn25, Clic5, Clip1, Cmbl, Cmya5, Cnbp, Coq10b, Coq8a, Cox5a, Cox6a2, Cox7a1, Coxfa4, Csde1, Csrp3, Cxcl13, Cyp2e1, Dbi,
Ddit4, Decr1, Dgat2, Dmd, Dusp10, Dusp26, Dynlt1a, Egln1, Eno3, Erdr1x, Etfb, Fabp3, Fabp4, Fam131a, Fbp2, Fez2, Fh1, Fhl1, Fmc1, Foxn3, Fsd2, Fth1, Gapdh, Gimap3, Glycam1,
Cycs, Gm10221, Gm13363, Gm4076, Gm4354, Gm4596, Gpt2, Gstk1, Gstm5, Gyg1, H2ac18, H2bc21, H4c2, H4c8, Hadh, Hadhb, Hk2, Hoxd8, Hspa8, Hspb6, Idh3a, Ifrd1, Igkv6-23, Igkv8-30, Iglc2,
Irf2, Irs1, Ivns1abp, Kcnc4, Kera, Klhl23, Kpna1, Ldb3, Ldhb, Lgalsl, LOC100503214, LOC100503721, LOC100504128, Lpl, Malat1, Map2k6, Mat2a, Mb, Mcee, Mcf2l, Mdh1, Mdh2, Mfn1, Mknk2, Mlf1,
Mmachc, Morf4l1-ps1, Mpc1, Mpc2, Mpz, Mreg, Mrfap1, Mrpl42, Mrps28, Msrb3, Mtres1, Mup7, Myh2, Myh4, Myh7, Myl1, Myl2, Myl3, Mylk2, Mylk4, Mylpf, Myot, Myoz1, Myoz2, Nap1l4,
Ndrg2, Ndufa8, Ndufa9, Ndufb10, Ndufb5, Ndufb9, Ndufs1, Ndufv3, Nnat, Nop10, Nr4a1, Nrap, Nrep, Nudt4, Optn, Otud1, Padi2, Pdk2, Pdk4, Phka1, Phkb, Phpt1, Phtf2, Pim3, Plaat3,
Plac9, Plin4, Ppp1cb, Ppp1r1a, Ppp1r27, Ppp1r3c, Pptc7, Prdx3, Psmb7, Ptp4a2, Pmp22, Rassf3, Retn, Retnla, Rgs5, Rnf115, Rpl11, Rpl32, Rps3a1, Rragd, Ryr1, S100a8, S100a9, Scd1, Scn4b,
Selenow, Slc25a4, Slc2a4, Slc30a9, Smim13, Smpx, Sms, Spop, Srp14, Ssr3, St3gal5, Suclg1, Sult1a1, Synm, Tars3, Tcaim, Tcap, Me1, Tcim, Tecr, Timm21, Timm23, Timp4, Tmem182, Tmem38a,
Tmem65, Tmod1, Tnnc1, Tnnc2, Tnni2, Tnnt1, Tob2, Tpm2, Tstd2, Ttn, Tuba8, Ubc, Ubxn2a, Ugp2, Uqcrb, Uqcrc1, Uqcrfs1, Usp2, Vbp1, Vdac1, Vldlr, Wwp1, Xirp1, Ybx3, Zbtb18,
Zranb2
